AM-630
Homo sapiens, Enrichr library LINCS L1000 Chem Pert Consensus Sigs

Set type: genes differentially expressed after treatment with a drug or compound
Resource: https://maayanlab.cloud/sigcom-lincs/#/Download

Up-regulated or higher (246):
MKNK2 CLIC5 VAV3 EDN1 SCGB1D2 CIAPIN1 MT1G GABRE ERO1A RRM2 HACD2 TSPAN5 CKS2 GBP1 GNAI1 SH3YL1 LMO2 NAV3 FCGRT SYT1 CES1 SLC27A2 DNAJB9 SLC26A3 SHOX2
SOX17 DPY19L1 AQP1 SCGB2A1 LSM5 NPTX1 GALNT11 FTH1 LAMA3 IFI16 CPM HACD1 CASP7 ADM PCNA ABCC3 DPYD CES2 COQ8A CEACAM5 NQO1 KLF4 CAVIN2 CLCA4 MMD
NFASC CDKN1B TMEM100 RANBP9 POPDC3 BIK LGMN ALDH3A2 FXYD3 C1R CEMIP BMP4 TMEM243 CAMK2N1 AKR1B10 OLFM1 NRN1 VWF CYB561 VPS28 SMAGP PLXNB2 C4BPA TSPAN4 FBXO11
ATP10B CTSB MOK REEP5 C1S RSRC1 ATP6V1D IER3 RTN2 SPARCL1 RXYLT1 DHRS3 CDC25B NDRG1 IER5 PCK1 SIAH2 IFI27 GSTK1 LDB2 MT1M TGFBR2 EXT1 FABP1 NAMPT
LMO4 FAH EHD3 LZTFL1 PDP1 IARS2 PLSCR4 LGR5 MT1HL1 SERPINB2 IGFBP2 SPRED2 PFKM NEK7 PODXL VSNL1 KRCC1 SRPX2 NUP58 MBNL2 ANPEP CLC KRT19 ACSL5 SNAP25
STEAP1 TXN ABCG2 TIMP3 EMP1 SERPING1 ADH5 COMMD10 ZNF281 DMTF1 MT2A KRT13 CD72 CLU EPHX1 ADRA2A ARHGEF6 PUDP GADD45A CDKN2A BSCL2 FGF9 PPBP CAST GNG11
TRIB2 SFTPA2 MTUS1 ZBTB16 FABP4 KRT20 DKK1 VEGFA JMJD6 LUM MRPS33 PTPRM TNNC1 SLC26A2 RGL1 SLC25A46 GREB1 FYB1 SUCLG2 MMP12 P2RX5 SPRR3 ATF3 MT1X PTX3
LY96 NUPR1 BAD TSPAN7 PALMD EEF1A2 CITED2 TBC1D4 BAG3 PHLDA1 GBE1 GABPB1 BRD2 FBLN5 XAF1 CYFIP1 ALDH6A1 SLC38A2 NPTXR CHGB CEACAM1 TGIF1 GATA6 CEACAM7 ARL6IP5
GCLM IKZF1 ETNK1 PAPSS1 TIPARP NQO2 ADH1B RAB11FIP1 RBMS1 NR2F1 TPM4 NRXN3 CHEK2 MSX1 ASPH IQGAP2 PLAAT4 MXI1 SP100 GGH ACOT13 LEFTY1 GLG1 CCNB1 KCTD12
TMEM230 WNT5A STMN2 NT5E SECTM1 RAMP1 GLIPR1 NRCAM ALDH3A1 ENPP2 TMPRSS4 PLPP1 COL6A3 AREG MT1E EREG SLIT2 TSPO RAB21 MT1H TRIM16

Down-regulated or lower (248):
ACAT2, ACOT9, ACTC1, ACTG2, ADA2, ADGRG2, ADGRG6, AKAP8L, ALCAM, ALDH2, ALOX5, AMDHD2, AMPH, ANOS1, APH1A, APOD, AQP9, ARHGAP29, ARHGDIB, ARPP19, BHLHE41, BIRC2, BIRC3, BMPR1A, BZW2,
CALML5, CCL22, CCL4, CCR1, CD200, CD37, CD40, CDKN2C, CFB, CGA, CGRRF1, CHIC2, CHST15, CLCN4, CLGN, COCH, COL11A1, COL2A1, COL4A5, COL9A2, COL9A3, CORO1A, CORO1C, CPE, CPVL,
CRISPLD2, CSGALNACT1, CTTN, CXCL2, CYFIP2, CYP1B1, DAPK1, DCUN1D4, DEGS1, DHCR7, DHRS7, DOCK4, DSP, DUSP11, DYSF, ELOVL5, ENO1, ENPP4, F5, FABP7, FADS2, FBLN2, FCER2, FGF13, FGL2,
FGR, FLNA, FLNB, FRAT2, FUS, FXYD2, GAL, GATM, GCA, GJA1, GPC4, GPRC5A, GPRC5B, GRB14, GSPT2, HHEX, HIC2, HIP1R, HMGCS1, HNRNPD, HOPX, HOXC10, HSPA2, HYOU1, ID4,
IGFBP3, IGFBP5, IGSF1, IL10RA, IL18, INHBA, INPP5A, IRF8, ITGB1, JCHAIN, JPT2, KANK1, KAZN, KCNJ16, KIT, KRT17, LAMC2, LEF1, LITAF, LSR, LTF, LYZ, MACF1, MAD1L1, MAOB,
MATN2, MFAP2, MMP14, MMP7, MMP9, MSMB, MSN, MSRB1, MX1, MYBL1, NCF2, NFATC3, NID2, NKX3-1, NR3C1, NSG1, NT5C2, OSBPL10, PAK1, PBX3, PBXIP1, PCP4, PDE10A, PDGFC, PDLIM4,
PDZK1IP1, PEG10, PFKP, PGAM1, PGF, PGGHG, PHKA1, PIEZO1, PIK3CD, PIM2, PIN1, PIP, PLA2G2A, PLA2G7, PLAAT3, PLEK, PLS1, PLXND1, POU2AF1, PPARG, PPP1R3C, PQBP1, PRAME, PRDX4, PROM1,
PRPF4, PSMD4, PTBP2, PXDC1, PYCARD, QKI, RAB11FIP2, RBM3, RGS2, RNF128, RPL36AL, RRP12, SCUBE2, SELL, SEPHS2, SERPINB9, SERPINI1, SGMS1, SH3BGRL, SHTN1, SIX1, SLC12A2, SLC37A1, SMCO4, SNCA,
SNX10, SOBP, SOX9, SPOCK1, SPP1, SSBP2, ST3GAL5, STK10, STK25, STK26, SUCO, SULT1C2, SYNE2, TACSTD2, TBC1D12, TBL1X, TCEAL2, TCF7L1, TDG, TENM1, TESC, TFAP2C, TFDP2, TFPI2, TGFA,
TIMM17B, TIMM22, TIMM9, TJP2, TLK2, TM4SF4, TMEM135, TMEM45A, TNFRSF12A, TNIK, TRIB3, TRPS1, TSPYL5, TUBA1A, TUBB2B, TUFT1, TXNDC9, UBR4, UCHL1, UCP2, VOPP1, ZC2HC1A, ZNF365
